Organism: Homo sapiens
Source: Enrichr library HDSigDB Human 2021
Set type: gene signatures collected for Huntington's disease research
Resource: https://www.hdinhd.org/

Genes (29):
- ALDH1L1 (aldehyde dehydrogenase 1 family member L1)
- ATP13A4 (ATPase 13A4)
- BBLN (bublin coiled coil protein)
- CABP2 (calcium binding protein 2)
- CASP1 (caspase 1)
- CCL2 (C-C motif chemokine ligand 2)
- CCL8 (C-C motif chemokine ligand 8)
- COL23A1 (collagen type XXIII alpha 1 chain)
- CPSF4L (cleavage and polyadenylation specific factor 4 like)
- CYB5R3 (cytochrome b5 reductase 3)
- CYP2D6 (cytochrome P450 family 2 subfamily D member 6 (gene/pseudogene))
- CYP2D7 (cytochrome P450 family 2 subfamily D member 7 (gene/pseudogene))
- DPP3 (dipeptidyl peptidase 3)
- DPY30 (dpy-30 histone methyltransferase complex regulatory subunit)
- ETNPPL (ethanolamine-phosphate phospho-lyase)
- FXN (frataxin)
- GPRC5B (G protein-coupled receptor class C group 5 member B)
- IVD (isovaleryl-CoA dehydrogenase)
- LAPTM5 (lysosomal protein transmembrane 5)
- RAB31 (RAB31, member RAS oncogene family)
- RHOBTB2 (Rho related BTB domain containing 2)
- RIDA (reactive intermediate imine deaminase A)
- SEMA5A (semaphorin 5A)
- SLC1A2 (solute carrier family 1 member 2)
- SLC38A5 (solute carrier family 38 member 5)
- SNX4 (sorting nexin 4)
- TNC (tenascin C)
- VCAM1 (vascular cell adhesion molecule 1)
- WNT7B (Wnt family member 7B)

Set: Genes Changed In Cerebellum Of Dox Treated FRDAkd Mice At 20 Wk GSE98790
Study: GSE98790
